Organism: Homo sapiens
Source: Harmonizome dataset RummaGEO Gene Perturbation Signatures
Set type: gene perturbation
Association: gene-gene perturbation associations by differential expression of genes across RNA-seq samples from NCBI GEO
Measurement: gene expression by RNA-seq

Increased expression (555):
AADAT AARSD1 ABO ACBD3 ACBD6 ACP4 ADAMDEC1 ADAMTS1 ADAMTS10 ADCYAP1R1 ADD2 ADGRB3 ADSS2 AGXT AIMP1 AIRIM AKAP7 ALDH1A3 ALKAL1 ANAPC16 ANKRD36 ANKRD36C AP1M2 AP4S1 APOC1
APOC2 APOE ARHGEF28 ARL8A ASGR2 ASNS ATF5 ATP6V1G1 B3GALT2 BARX2 BATF3 BAX BEND6 BEX2 BFSP1 BLVRB BOD1 BRF2 C12orf57 C17orf78 C1orf35 C1orf52 C1orf54 C5orf63 CA2
CACNA2D1 CALB1 CALB2 CARD16 CCDC102B CCDC12 CCDC174 CCDC18 CCDC59 CCL5 CCM2 CCN2 CCNI2 CCT3 CD1D CD8A CD9 CDC73 CDK5RAP3 CELF6 CEP290 CFH CHAMP1 CHD1L CHD6
CHI3L1 CHMP4B CHTOP CHURC1 CIBAR1 CKS1B CLVS1 CLYBL CMSS1 CNBP COG2 COL6A3 COLEC11 COMMD10 COMMD6 COX19 COX20 CREG1 CRISPLD1 CSTA CT45A10 CT45A7 CTCFL CTSO CUEDC2
CXCR4 CXCR5 CYB5A CZIB DACT3 DDAH2 DDIT3 DDX39B DDX55 DDX59 DHRS3 DKC1 DLGAP3 DNAH14 DNAH5 DNAJA4 DNAJC17 DNASE2 DOLPP1 DRC8 DUOX2 DUSP12 DYNLT3 EBLN2 ECI2
EEF1A2 EEF1B2 EEF1D EFNB2 EIF3J EIF5A2 ELAPOR2 EMC10 ENSA EPB41L2 ERFE ERICH1 ERRFI1 EXO5 EXOSC5 F2R FAM156A FAM163A FAM216A FAM241A FAM43A FAM50A FAM76B FAM89A FAU
FBL FBXO17 FCRLA FIS1 FLACC1 FLAD1 FLRT2 FLYWCH2 FN1 FRMD6 FRMPD2 FSAF1 FST FUZ FXYD1 FZD6 FZD9 GABRA4 GADD45B GALM GALNT15 GCH1 GDF15 GGPS1 GJA3
GKAP1 GLCCI1 GLRB GLT1D1 GMNN GNL3 GORAB GP1BB GP9 GPHRA GPR32 GPR65 GTF2IRD2B GUCY2F H1-3 H2AC21 H2AC4 H4C15 HAX1 HBD HECTD2 HERPUD1 HINT2 HIP1R HIVEP2
HLA-DQB2 HPD HPGD HRC HS3ST4 HSPB7 HTRA3 HYPK IAH1 ICA1 IER3 IER5 IFITM10 IFRD1 IKZF3 IL12B IL20RB ILF2 IMMP2L INSL3 INSL6 IRF1 IVNS1ABP JAZF1 KAT7
KCNJ6 KCTD15 KHDRBS3 KIFAP3 KLF5 KLHL3 KLRC2 KRT80 KRT81 KRT86 KRTCAP2 LAP3 LDLRAD2 LENG1 LGALS3 LHFPL6 LHX3 LIMD2 LOXL4 LRMDA LRRC10 LRRC3 LRRC43 LTV1 LUC7L3
LY86 LY96 LYAR LYSMD1 MAGEB10 MAGOHB MATN2 MB MCOLN3 MDK MED10 MGST3 MIX23 MLXIPL MMP1 MPHOSPH10 MRAS MRPL13 MRPL24 MRPS21 MSANTD2 MSTO1 MSX2 MTSS1 MUSTN1
MYADML2 MYBL1 MYL5 MYLK3 MYOCOS NAB1 NACA NDRG2 NDST3 NEXN NGDN NGRN NHERF4 NHLRC1 NMT2 NOP56 NOP58 NOX1 NSUN5 NT5E NUDT12 NUPR1 NXN ODR4 OLAH
OPN3 OR2A5 OR8A1 ORC6 ORM1 ORM2 P2RX6 PABPN1L PACC1 PCDH7 PDCD5 PDGFA PDRG1 PEA15 PEX11B PFDN2 PFDN6 PHGDH PIGM PIWIL2 PKD2L1 PLA2G5 PLEKHO1 PLIN2 PMAIP1
PMEPA1 PMF1-BGLAP PMVK PNISR POF1B POLR3C POPDC1 POPDC3 POTEB3 POU2F3 POU4F3 PPP1R27 PQBP1 PRDM16 PRDX5 PRPF38B PRR3 PSMD4 PTCRA PTP4A3 PYCR2 QPRT RAB20 RASL10A RBM11
RBM34 RBM8A RCN1 RCOR3 RELB RENBP RGS1 RGS16 RGS2 RHOB RHOBTB1 RHOH RIOX2 RMDN2 RNF130 RNF187 RNF222 RP9 RPL10A RPL11 RPL12 RPL13A RPL14 RPL17-C18orf32 RPL18
RPL19 RPL21 RPL22 RPL23 RPL23A RPL26 RPL27 RPL28 RPL29 RPL3 RPL30 RPL31 RPL32 RPL34 RPL35 RPL35A RPL36A RPL36A-HNRNPH2 RPL37 RPL37A RPL38 RPL39 RPL5 RPL6 RPL7
RPL7A RPL9 RPLP1 RPS10 RPS11 RPS12 RPS13 RPS14 RPS15A RPS16 RPS17 RPS18 RPS19 RPS20 RPS21 RPS23 RPS24 RPS25 RPS27 RPS27A RPS29 RPS3 RPS3A RPS4X RPS4Y1
RPS5 RPS6 RPS7 RPS8 RPS9 RPSA2 RRP15 RSL1D1 RSL24D1 RSRP1 RTN2 S100A1 S100A11 S100A13 S100P SCCPDH SDR42E1 SELENOP SERPINF1 SETD6 SGCB SHANK2 SHISA3 SHISA8 SHOC1
SKIL SLAIN1 SLAMF7 SLC25A37 SLC25A4 SLC27A5 SLX9 SMAD1 SMKR1 SMOX SNAPC5 SNRPD2 SNRPE SNTG1 SOX18 SPATA24 SPATS2L SPIB SPOCK3 SQSTM1 SRD5A1 SREK1 SRSF10 SRSF11 SRSF5
SRSF7 SSB SSBP2 SSC4D SSX4 SSX4B ST20-MTHFS SUMO4 SYCP2 TAF1D TAF7L TATDN1 TBCA TBCE TEAD1 TELO2 THRB TIMM23B TIPE3 TLE2 TMC4 TMEM242 TNFAIP8L2-SCNM1 TNFRSF4 TNFRSF6B
TOMM20 TPM3 TPT1 TRA2A TRAPPC6A TRIB2 TRIM58 TRMT13 TRMT6 TSEN15 TSHZ2 TSNAX TUBA8 TUFT1 TUSC1 TWIST1 U2AF1 U2AF1L4 UBB UBE2Q1 UBE2T UFM1 UPF3A UPF3B UQCC5
VCPKMT VN1R1 VPS72 WDR74 WNT10B WNT11 WWC2 XAGE1A YOD1 ZACN ZC3H8 ZDBF2 ZIC1 ZNF117 ZNF138 ZNF177 ZNF222 ZNF273 ZNF32 ZNF354A ZNF518B ZNF532 ZNF547 ZNF548 ZNF559
ZNF566 ZNF615 ZNF678 ZNF790 ZNF827

Set: GSE133516_0_v_2_kat7_human
rna molm13 ctrl d5 cell line wildtype days knockout day5 human vs rna molm13 kat7aid cell line human (RummaGEO, )
Study: GSE133516
Link: https://rummageo.com/term-search?q=GSE133516
